Gene list: CRCGN017_MCF10A.TP53.M_24H:J20
Species: Homo sapiens
Database: Harmonizome dataset Carcinogenome Chemical Perturbation Carcinogenicity Signatures
Description: 4-acetylaminobiphenyl 33.51 um perturbation at 24 h in MCF10A.TP53.M (Carcinogenome)
Set type: small molecule perturbation
Association: gene-small molecule perturbation associations by differential expression of gene following small molecule perturbation
Measurement: gene expression by L1000 assay

Increased expression (19):
- BTK (Bruton tyrosine kinase)
- CCDC92 (coiled-coil domain containing 92)
- MOK (MOK protein kinase)
- FGFR4 (fibroblast growth factor receptor 4)
- ADAT1 (adenosine deaminase tRNA specific 1)
- FCHO1 (FCH and mu domain containing endocytic adaptor 1)
- MAGEA6 (MAGE family member A6)
- COMP (cartilage oligomeric matrix protein)
- LOC100533997 (MAGEA10-MAGEA5 readthrough)
- MAGEA12 (MAGE family member A12)
- TBXA2R (thromboxane A2 receptor)
- MAGEA2B (MAGE family member A2B)
- TMEM160 (transmembrane protein 160)
- AMPD2 (adenosine monophosphate deaminase 2)
- CEBPD (CCAAT enhancer binding protein delta)
- PLEKHA1 (pleckstrin homology domain containing A1)
- CSAG2 (CSAG family member 2)
- HOXA10 (homeobox A10)
- PHACTR1 (phosphatase and actin regulator 1)

Decreased expression (21):
- TRAPPC3 (trafficking protein particle complex subunit 3)
- TCTA (T cell leukemia translocation altered)
- DNAJA3 (DnaJ heat shock protein family (Hsp40) member A3)
- HAT1 (histone acetyltransferase 1)
- ADI1 (acireductone dioxygenase 1)
- TIPARP (TCDD inducible poly(ADP-ribose) polymerase)
- MRPS15 (mitochondrial ribosomal protein S15)
- PAM16 (presequence translocase associated motor 16)
- KRCC1 (lysine rich coiled-coil 1)
- ANXA2 (annexin A2)
- CAB39 (calcium binding protein 39)
- RNF146 (ring finger protein 146)
- RBM15B (RNA binding motif protein 15B)
- LMO3 (LIM domain only 3)
- TRIM25 (tripartite motif containing 25)
- CASP8AP2 (caspase 8 associated protein 2)
- NGRN (neugrin, neurite outgrowth associated)
- PMS1 (PMS1 homolog 1, mismatch repair system component)
- GLYR1 (glyoxylate reductase 1 homolog)
- MAVS (mitochondrial antiviral signaling protein)
- MEX3D (mex-3 RNA binding family member D)
